Organism: Homo sapiens
Source: Enrichr library RNAseq Automatic GEO Signatures Human
Set type: genes differentially expressed between conditions of a GEO RNA-seq study

Up-regulated or higher (250):
AADAC, ABCG1, ABTB1, AC006042.8, ACMSD, ACOX3, ADAMTS9, ADCY7, ADM5, ADRA2C, AGR2, ALOX15, AMOT, ANKRD61, ANKS4B, ANO1, ANO2, ANXA1, ANXA4, AP4B1, APPL2, ARHGAP21, ARHGAP40, ARHGAP8, ARRDC4,
ASPG, ATG16L1, ATP13A5, ATP1A1, BCL2L15, BDNF, BUD13P1, C1QTNF1, C9orf40, CA2, CACNB4, CADPS2, CALHM5, CAPN14, CCL26, CCT6A2P, CD274, CD36, CD44, CDC42EP5, CDH26, CEP72, CHN2, CHORDC1, CHST4,
CISH, CLASP1, CLDN22, CMYA5, COLEC10, CPT1A, CREB3L4, CRLF3, CSMD3, CST1, CT83, CTC-281F24.3, CTSC, CYP2G2P, CYTIP, DENND4A, DIRAS2, DLG1, DPYD, DSE, EMC3, EMC3-AS1, EVA1B, FADS3, FADS6,
FAM110C, FAM177A1, FAM3C2P, FBXW10B, FCGBP, FETUB, FKBP4, FOLH1, FUS, FUT8, GABBR1, GADD45G, GALNT10, GALNT4, GALNT7, GCLC, GCNT4, GEMIN8P4, GGA2, GGH, GJB1, GLCCI1, GPR143, GPR146, GPRASP1,
GREB1L, GSDMC, HAS3, HCK, HDAC1P1, HEMK1, HOMER2, HSP90AA1, HSP90AB1, HSPA1B, HSPA8, HSPH1, HYPK, IL11RA, ITGA1, ITGA10, ITPRID2, KCNE3, KIF28P, KLHL4, KYAT1, LGALS7B, LIN37, LRRC31, LRRC8D,
LYPD1, MAMDC4, MARCHF2, MBNL2, MEGF11, MIA3, MME, MUTYH, MYOT, NABP1, NFE2, NMT2, NOS2, NTRK2, OGA, OR2I1, OTOGL, P4HA2, PARD3B, PCSK6, PDCD1LG2, PDE4DIP, PECAM1, PHACTR2P1, PIWIL4,
PLCE1, PLEKHA5, PLEKHS1, PLS1, POC1B, POC1B-GALNT4, POSTN, POU2AF3, PPCDC, PPM1M, PPP1R3C, PPP4R1L, PRKCH, PRKD1, PROCR, PSTPIP1, PTCHD4, PTPRQ, RASGRP1, RASL11A, ROR1, RP11-228M15.1, RP11-293A21.2, RP11-341B24.3, RP11-385D13.1,
RP11-390P2.2, RP11-443P15.2, RP11-495P10.9, RP11-550A18.1, RP11-667M19.9, RP4-631H13.6, RP5-1166A24.1, RRP7BP, RUFY3, RUNX2, SAMD12, SAMD14, SCCPDH, SEC14L1, SEMA6A, SERINC5, SERPINB10, SERPINB2, SERPINB4, SERPIND1, SERTAD4, SH2D1B, SHISA8, SIDT1, SLAMF6P1,
SLC12A2, SLC16A9, SLC24A3, SLC26A4, SLC39A8, SLC5A8, SLC6A14, SLC9A3, SLC9D1, SOCS1, SORBS1, SORL1, SOX2, SPDEF, SPINT2, STIM2, STIP1, STN1, STOM, TACR1, TAT, TBXAS1, TENM2, TLR4, TMEM178A,
TMEM71, TMPRSS12, TNFSF13, TRAK1, TRIM16L, TRPM6, TSPAN13, TSPAN3, TTPA, TUBA1B, UAP1, USP28, USP54, VAMP5, VEPH1, VWF, WDFY2, WDR91, WI2-1896O14.1, WWC2, XXBAC-B562F10.11, ZBTB34, ZC3HAV1L, ZNF160, ZNF483

Down-regulated or lower (250):
ABCC4, AC004381.6, ACAT2, ACKR3, ACSL1, ACTBL2, ADAMTS1, ADRB2, AGPAT5, AKR1C1, AKR1C2, ALDH3A1, ALDH3A2, AQP10, AQP3, AQP5, ARHGDIB, ARHGEF6, ASB9, ASL, ATOSA, ATP10A, B3GNT3, B4GALT5, BAALC,
BBOX1, BCAR3, BMPR1B, BPIFA2, C1orf21, C1S, CA12, CAB39L, CAPN13, CARD6, CCDC80, CD300LF, CD74, CDK14, CEACAM3, CEACAM6, CEACAM7, CFH, CHKA, CHST9, CILK1, CKMT1B, CLCA2, CLCA4, CLDN8,
CLEC7A, COL16A1, CPD, CRY1, CST6, CTSH, CTSS, CXCL17, CYP2F1, CYP4F3, CYP4X1, DCAF6, DEPTOR, DUSP23, EFCAB11, EFNA1, EMP2, EPAS1, EPS8, ERCC1, ETS1, FABP5, FAM3D, FAM74A4, FGFBP1,
FIBIN, FLRT3, FMO2, FREM2, FST, FXYD2, GABRB2, GCHFR, GGT6, GHR, GLUL, GPD1, GPD1L, GRAMD2B, GSTA1, GSTA2, GSTA4, HEATR5A, IDH2, IGFBP3, IGFBP6, IKZF2, IL13RA1, IL20RA, INPP4B,
IP6K3, IQGAP2, ITGA2, IVL, KCNK15, KCNK5, KCNQ3, KCTD1, KIAA1549L, KLHL23, KLK6, KPNA7, KRT13, KRT32, KRT42P, KRT6B, KRT7, KRT75, KRT89P, LDLRAD1, LIMS1, LMNB1, LMO2, LNX1, LRATD1,
LRG1, LRRC34, LXN, LYPD2, MAD2L1, MAN1C1, MARCKS, MBNL3, MCTP1, MITF, MMP10, MMP9, MPC2, MPP7, MPZL2, MYZAP, NCBP2L, NEURL3, NFIA, NHS, NSDHL, NUDT4, NUDT4B, NUDT4P2, NUP50,
NUPR1, OCA2, PAFAH1B3, PAM, PAPSS1, PCDH20, PDGFC, PDIA4, PDLIM1, PFKM, PHEX, PIERCE2, PIK3R3, PLA2G10, PLAAT2, PLAC8, PLAT, PLB1, PLEK2, PLPP2, PPARGC1A, PPP1R14B, PPP3CB, PRKAR1A, PRKCE,
PRR32, PSAP, PTGES, PTGFR, PTPRT, PYCR1, RAB37, RABL3, RHBDL2, RHCG, RHOV, RIMS4, RITA1, RNF152, RP11-295K3.1, RTN4, S100A2, S100A4, S100A8, S100A9, SAMHD1, SCNN1G, SELENOP, SERPINA3, SERPINA5,
SH3TC2, SHISA2, SHMT2, SIAE, SLC15A2, SLC34A2, SLC35C1, SLC43A3, SLC6A6, SPRR1A, SPRR1B, SPRR2A, SPRR2D, SPTLC2, SQLE, SRPX2, ST6GALNAC1, STEAP3, STEAP4, STRA6, STXBP6, SUSD4, SYTL5, TC2N, TCN2,
TENT5C, TGM1, TGM5, TLR1, TMC5, TMEM265, TMEM37, TP53AIP1, TPD52L1, TRIM2, TSC22D3, TTC39A, TTK, UGDH, USP10, WARS1P1, WNT10A, WNT4, WNT5A, WNT5B, XKRX, XPOT, ZNF552, ZNHIT6, ZWILCH

Gene set: Hsp90 Airway Goblet Metaplasia GSE116927 4
Study: GSE116927
